Organism: Homo sapiens
Source: Harmonizome dataset Tahoe Therapeutics Tahoe 100M Perturbation Atlas
Set type: drug perturbation
Association: gene-drug perturbation associations by differential expression of gene following drug perturbation
Measurement: gene expression by RNA-seq

Increased expression (100):
NDRG1 ERC2 HSP90B1 ASPH KDM3A ARIH1 FNDC3B ANXA2 ANXA1 ELL2 FTL B2M FAM13A RPS8 CTNNB1 HSP90AB1 RPS12 ERRFI1 TENM3 TMSB10 HSPA5 TSC22D2 HSP90AA1 PTPN12 NPTN
HNRNPU NAP1L1 ISG15 ZMYND8 FBXL5 DNAJC1 TPT1 HSPD1 MAP3K2 CCNY ABL2 KRT17 ARHGAP32 ADAM9 RYBP HIF1A TRIO TOP1 GAPDH PKM KYNU OGA MYH9 SQSTM1 ADAM17
UBC TXNRD1 LRBA IER3 SMURF1 HNRNPA2B1 KDM5B FN1 LRCH1 PAFAH1B1 MYOF APLP2 SPTBN1 UGCG IGFBP5 SPARC DTNA KMT2C SLC5A3 S100A6 BCAR3 SBF2 NPEPPS ITGB1 SLTM
SNX9 CRIM1 MGAT5 SPPL3 DHX9 GPRC5A BIRC6 PTK2 NFKBIZ HOOK2 ESYT2 EIF4G2 ZNF207 MKLN1 BNIP3L CLTC RPS3 BRWD1 KTN1 CTNNA1 RUNX1 S100A10 CD2AP HSPA9 PUM2

Decreased expression (100):
MYO1E IFIH1 CEMIP PITPNC1 ATOSA RAI14 DOCK5 NRG1 STK17A MAP3K20 S100A9 AKAP12 SMCHD1 TAX1BP1 STC1 LAMC2 RSAD2 PRRC2C ZC3HAV1 ITGA2 RIGI SLC2A13 EGFR RAD51B NALF1
PABPC1 RBM25 CEACAM5 FOXP1 NR3C1 BTG1 LMO7 SYNE2 CD55 ACSL3 NEDD4L ZBTB20 PDE4D MAP4K4 ARHGEF12 CATSPERB COG5 SEMA3C EPS8 FAT1 VCL MEF2A DENND4A OASL ERBIN
MAST4 BMPR2 FTH1 SVIL SLMAP ATP2C2 GOLGB1 RABGEF1 DST POTEF SPAG9 TTC17 DLG1 ROCK2 ARHGAP5 USP53 IFIT2 PPP3CA TANC1 PTPRD ANKHD1 INHBA IFIT1 MATR3 SMYD3
MAP3K5 XPR1 EIF3A FRMD5 SOX4 SLC7A2 SEPTIN9 FRMD4A HERC4 SAMD4A RNF213 MAML3 MAPK8 SYT1 TRIP12 MED13 IQGAP1 MMAB TFPI PJA2 ASAP1 LSAMP RALY VMP1 CALM1

Gene list: Monocrotaline_NCI-H2122
Monocrotaline perturbation in NCI-H2122 cell line (Tahoe Therapeutics)
